Organism: Rattus norvegicus
Source: Enrichr library TG GATES 2020
Set type: genes differentially expressed in rat or human cells and tissues after a compound
Resource: https://toxico.nibiohn.go.jp/english/

Genes (91):
Gas6 Scyl3 Rad23b P2ry2 Stbd1 Cdc50b Pla2g4a Alas1 Bhlhe40 Lmnb1 Pnisr Cinp Adgre1 Cldn10 Etfbkmt Klf10 Spice1 Snrnp48 Rab17 Jun Sgf29 Slc1a2 Cdk14 Clec4a1 Trib3
Xiap Plk2 Otub2 Gadd45a Asxl2 Fasn Itsn2 Slc7a1 St6galnac4 Ip6k2 LOC102554026 Mup4l1 Pdp2 Tiparp Lpin2 Crebrf Nap1l1 Fam89a Fam149a Gcnt2 Pim3 Stard4 Klf2 Dyrk2 Calcrl
Pkdcc Fyb1 Acly Ppm1k Gadd45b Tor3a Obp3 Aldh1a7 Zeb2 Cyp7a1 Frk LOC102546572 Ier2 RT1-CE5 Cish RBM12B1 Cars1 Cd38 Dhx9 Luc7l3 Tlk1 Nfkbiz Ak4 Masp2 Vav2
Rtn4rl1 Rab30 Thrsp Tmem140 Nim1k Srxn1 Clic2 Myc Homer1 Iars1 Psat1 Brd10 Pmepa1 Cyp4a8 Chac1 Slc1a4

Gene list: 3hr trimethadione
